# 16,16-dimethylprostaglandin E2

Organism: Homo sapiens
Source: DSigDB
Evidence: expression signature from Connectivity Map microarrays

Down in MCF7 cells (12):
AP1S1 BAX CDK2 GUSBP3 GUSBP9 HIRA LOC100653061 LOC441155 RAD23B RCC1 STIP1 ZC3H11A

Up in MCF7 cells (1):
APP

Down in PC3 cells (6):
- DVL3 (dishevelled segment polarity protein 3)
- EIF5A (eukaryotic translation initiation factor 5A)
- ENO1 (enolase 1)
- FZD8 (frizzled class receptor 8)
- GAPDH (glyceraldehyde-3-phosphate dehydrogenase)
- PLAU (plasminogen activator, urokinase)

Up in PC3 cells (20):
- S100P (S100 calcium binding protein P)
- PTGES (prostaglandin E synthase)
- IL33R (interleukin 33 receptor)
- AKAP12 (A-kinase anchoring protein 12)
- ISG20 (interferon stimulated exonuclease gene 20)
- CTH (cystathionine gamma-lyase)
- PTGS2 (prostaglandin-endoperoxide synthase 2)
- IL11 (interleukin 11)
- EPAS1 (endothelial PAS domain protein 1)
- MAP7 (microtubule associated protein 7)
- ARL14 (ARF like GTPase 14)
- STC1 (stanniocalcin 1)
- CSGALNACT1 (chondroitin sulfate N-acetylgalactosaminyltransferase 1)
- AQP3 (aquaporin 3 (Gill blood group))
- CD55 (CD55 molecule (Cromer blood group))
- DUSP1 (dual specificity phosphatase 1)
- DHRS9 (dehydrogenase/reductase 9)
- SMOX (spermine oxidase)
- TGFB2 (transforming growth factor beta 2)
- GPRC5A (G protein-coupled receptor class C group 5 member A)
